# bumetanide-7440

Organism: Homo sapiens
Source: Harmonizome dataset CMAP Signatures of Differentially Expressed Genes for Small Molecules
Set type: small molecule perturbation
Association: gene-small molecule associations by differential expression of gene following small molecule perturbation
Measurement: gene expression by microarray

Increased expression (100):
RUFY3 CDC14A FLOT1 ABCD4 SYBU CAMK1 CACNA1I MVB12B NHERF2 MRPS11 SLC35C1 CEP290 GAR1 PELI1 KLF6 XIAP WDR59 FUT4 RANBP3 HIPK3 CD58 RAB11FIP2 RPS2 MAST3 CLCN2
NIPSNAP2 MTMR2 F5 IRF2BP1 SKP2 PROS1 YIPF4 ARNT ZNF609 TPD52 ETV6 CUL2 ADK HSPA13 SPTBN1 TRIM3 RNGTT ASPH H2BC5 COQ7 TOP3A CD44 SMIM7 TRIM2 ZNF573
PLAGL1 SMARCA5 BCKDHB AAAS GPR137 CDC40 NAB2 MIS18BP1 HOXA4 LOC730101 TADA2A H4C3 H2AX AZI2 RBFOX2 ZBTB1 AKR1C2 STK17B B4GALT1 ZNF141 VAMP1 CEP104 HEXA NDST2 KATNB1
BLZF1 SETD4 RIPOR1 DYNC2H1 PHF3 FGFR1 CBX7 GRK2 MPDZ YTHDC2 SLC9D1 NAAA THNSL1 AP5Z1 YIPF2 SMARCA2 PCM1 AKT2 BBS9 STX7 KIFAP3 HSDL2 DST SMG1 NIPAL2

Decreased expression (95):
ABHD14A, ABLIM3, ACTG2, ANP32A-IT1, APOO, ARHGAP10, ATAD5, ATP8B2, AXIN1, BAGE, BBC3, BICDL1, BIRC7, BMP4, CAMTA2, CCDC186, CCDC85C, CCNO, CD82, CHST11, DOK1, DSCAM, ECHDC2, EDAR, EHMT1,
ERN2, FAAP100, FAM131A, FANCE, FURIN, GARRE1, GLB1L2, GNB1L, GRB7, H2AC13, H3C2, HGSNAT, HIRA, INPP5E, KLHL36, KLK5, LAMB2, LHFPL2, LINC03124, LOC390998, LRCH1, LRP5L, LYPD1, LZTS3, NKX3-2,
OCA2, OR7E47P, PCSK7, PGPEP1, PLA2G3, POLR1HASP, PRAF2, PRRG2, PTCD2, RAB3IL1, RECQL4, RHPN1-AS1, RPL13P5, S100A9, SCD5, SETD1A, SFT2D2, SIGLEC15, SLC12A9, SLC27A6, SLC9A1, SNAI2, SOX12, STARD13, STRN,
TFAP4, THRAP3, TIMM50, TNRC6B, TPCN1, TRAPPC14, TSC22D4, TSPYL2, TUBA3C, VEGFB, VPS39, VPS9D1, ZMYM3, ZNF134, ZNF16, ZNF211, ZNF276, ZNF428, ZNF586, ZNF8
